Organism: Mus musculus
Source: Enrichr library RNAseq Automatic GEO Signatures Mouse
Set type: genes differentially expressed between conditions of a GEO RNA-seq study

Up-regulated or higher (250):
2200002J24Rik, 2900026A02Rik, Abca8b, Abhd17c, Ablim1, Abtb3, Ackr5, Acot9, Actg1, Adam10, Adam23, Adam8, Adora2a, Adora2b, AI593442, AI607873, AIM1, Aldh1l1, Anxa4, Apold1, Arl4c, Arl4d, Ass1, Atf3, Atp10a,
Atp6v0e, Bag3, BC049715, Bcl2l1, Bcl6, Birc3, Btbd8, Bub1b, C130074G19Rik, C1ra, C3ar1, Camk2d, Casp3, Casp7, Cav2, Ccdc120, Ccdc82, Ccr5, Cd274, Cd40, Cd53, Cd68, Ceacam1, Cebpd, Cfb,
Cks1brt, Clic5, Col25a1, Coro1c, Coxfa4l3, Cped1, Cpm, Csmd3, Ctsb, Cxcl10, Cyfip1, D16Ertd472e, Dcdc5, Degs1, Diras2, Dpp4, Dtna, Dusp1, Dusp10, Dusp14, Dusp16, Dusp8, Egfr, Elf4, Elmod1,
Emp1, Epb41l2, Epb41l4a, Errfi1, Ets2, Ezr, Fgfr2, Fip1l1, Fosl1, Frmd4a, Fsd1l, Gbp2, Gbp6, Gbp8, Glyat, Gm13722, Gm21244, Gm43580, Gm4366, Gm9821, Gpat3, Gpcpd1, Gpd2, Gpm6a, Gpr19,
Gprc5a, Gria3, H2-Q4, H2ac1, H4c18, Haus6, Hcar2, Hebp1, Herc4, Hk2, Hkdc1, Hmgcs1, Hsd17b7, Icam1, Ier3, Igf1r, Il10rb, Il1rn, Il4i1, Il6, Il7r, Immp2l, Impg2, Ipcef1, Jak2,
Jun, Junb, Kcne4, Klf4, Klf6, Krt90, Lama3, Lamc2, Lgals3, Lhfpl2, Lif, Lmo1, Lonrf3, Lratd1, Ly75, Mat2a, Mcm6, Mkrn2os, Mmd, Mmp12, Mmp13, Mrps22, Msr1, Myo1b, Naf1,
Nek6, Neto2, Nfkb2, Nfyb, Nos2, Nrcam, Nrip1, Nrros, Nsdhl, Optn, Panx1, Pdcd4, Pde1c, Pfkfb3, Pfkp, Pik3c2g, Pik3r5, Pkd1l3, Pkhd1, Pak1, Plat, Plau, Plcg2, Plek, Plk2,
Rbp7, Ppp4r4, Prkar2b, Prxl2a, Ptp4a1, Ptprj, Qser1, Rap2b, Rassf2, Rcor3, Rel, Rgs1, Rgs17, Rgs2, Rin1, Rnaset2a, Rnf152, Rnf183, Rrad, Sack1b, Sat1, Scd1, Sdk1, Sema3e, Sla,
Serpinb8, Serpine1, Sh3yl1, Shtn1, Slc2a13, Slc37a2, Slc4a11, Smad1, Snap25, Snx10, Xdh, Sowahc, Sprr1a, Star, Stat1, Stbd1, Steap4, Stom, Stx16, Stxbp5, Sulf2, Sytl2, Tanc1, Tc2n, Tgm3,
Thsd7a, Tifa, Tmem108, Tmem60, Tnfaip3, Tnfrsf12a, Tnip3, Tox, Tpm4, Tubb2a, Tubb2b, Tubd1, Tyro3, Ube2l6, Upb1, Usp25, Utp14b, Veph1, Vwa5a, Wdr1, Xylt1, Ywhah, Zbtb10, Zfp185, Zfp488

Down-regulated or lower (250):
3425401B19Rik 4930524J08Rik Abcb8 Abcb9 Acsm2 Actn2 Agap3 Aipl1 Alkbh4 Alpk2 Alpl Anapc16 Ap5s1 Apoa5 Aqp1 Arl5c Asap3 Ascc1 Atp23 BC022687 Bcas3 Bckdha Bloc1s1 Bloc1s4 Bud23
C2 Cables2 Caskin1 Ccdc125 Ccnb2-ps Cdc34 Cdh13 Cdh4 Cdk5r1 Cds1 Chst12 Cited2 Cldn3 Cldn5 Col13a1 Cox6a2 Cracdl Crat Crhr1 Crhr2 Csmd2 Cspg5 Ctdsp1 Ddx41 Defb1
Dele1 Dera Dnase1l2 Dnph1 Dpp6 Drc12 Dus3l Ebi3 Eml3 Enho Enox1 Ephx3 Fabp3 Fam167b Fam234a Fancc Fkbp1b Flt1 Foxa2 Foxj2 Gadd45g Gal3st1 Glis1 Gm3336 Gm42857
Gm4791 Gm6345 Gm7909 Gmppa Gpank1 Gpihbp1 Grtp1 Guca1b H2-T27 H2ac19 Habp4 Hbegf Hdac5 Hgh1 Hip1r Hoxb2 Hsbp1l1 Hsd3b2 Hspb6 Iapp Ica1l Ifi208 Inpp5a Inppl1 Ip6k2
Kazald1 Kcne3 Kcnh3 Kcnip1 Kcnq1 Klf5 Klhdc8a Klhdc8b Klhl35 Kmt5a Ky L3mbtl2 Lama5 Ldaf1 Lgi2 Lrrc14 Lrrc73 Mapkapk3 Mapt Marchf9 Meis3 Metrn Mfsd2b Mib2 Mid1
Mlycd Mmrn2 Mpz Mrpl36 Mtcl1 Mtss2 Mxd4 Mypop Mzf1 Nherf2 Nherf4 Ninj1 Nip7 Nkx6-1 Nrbp1 Nt5c2 Nuak1 Nuak2 Opa3 Otoa Panx2 Pard6a Pck2 Pde4a Pde4c
Pdk2 Pdzd2 Phf23 Pink1 Pithd1 Pitpnm3 Pla2g6 Pld6 Plekhg6 Plvap Poc1b Poldip2 Ppp2r5d Prob1 Ptcd1 Ptp4a3 Ptpdc1 Pxmp4 Pyroxd2 Rapgefl1 Rasal3 Rasd1 Rassf10 Rassf7 Rdh9
Rerg Rflna Rfng Rfxap Rhobtb1 Rilpl1 Rilpl2 Riox1 Rnf114 Rnf215 RP23-328F3.4 S100a4 S100z Sac3d1 Samd13 Scarf2 Scd3 Scyl1 Sema6b Sertad3 Sftpa1 Sfxn5 Sh3bp5l Shmt2 Six4
Slc17a8 Slc25a47 Slc29a1 Slc68a1 Spag4 Spata2l Spata7 Spns2 Sstr3 Stx5a Sult2b1 Susd2 Syt3 Sytl3 Tbc1d2 Tbc1d22b Tbrg4 Telo2 Terf2 Tfip11 Thap7 Tmem181b-ps Tmem63a Tmprss11a Trim8
Trmt9b Tsku Tspyl2 Tstd1 Ttc12 Ttc34 Tusc1 Tysnd1 Usp2 Vdr Vwa1 Wdr45 Wnk2 Wrap73 Zc2hc1c Zc3h10 Zcchc3 Zfp672 Zfp764 Zfp768 Zfp773 Zkscan14 Znhit2 Zp2 Zswim3

Set: Rna-Seq-Based Star Islet Amyloid GSE135276 1
Study: GSE135276
